# BRD-K44136596_-666_A375_6.0_h_10.0_um

Organism: Homo sapiens
Source: Harmonizome dataset LINCS L1000 CMAP Signatures of Differentially Expressed Genes for Small Molecules
Set type: small molecule perturbation
Association: gene-small molecule associations by differential expression of gene following small molecule perturbation
Measurement: gene expression by L1000 assay

Increased expression (20):
1060P11.3 AKR1B10 AMIGO2 CHAC1 CHI3L1 COL8A2 COL9A2 HAPLN1 HLA-DOB HLA-DQA1 HSPA6 IGL MMP9 PAWR RGS2 S100A7 SLC35F2 SULF1 TM4SF4 XIST

Decreased expression (17):
- EGFR (epidermal growth factor receptor)
- IKZF1 (IKAROS family zinc finger 1)
- AHR (aryl hydrocarbon receptor)
- SERPINB2 (serpin family B member 2)
- TIMP3 (TIMP metallopeptidase inhibitor 3)
- SFRP1 (secreted frizzled related protein 1)
- TIPARP (TCDD inducible poly(ADP-ribose) polymerase)
- IER3 (immediate early response 3)
- CEMIP2 (cell migration inducing hyaluronidase 2)
- CBLB (Cbl proto-oncogene B)
- RPS4Y1 (ribosomal protein S4 Y-linked 1)
- MGLL (monoglyceride lipase)
- PPARG (peroxisome proliferator activated receptor gamma)
- ALDH1A3 (aldehyde dehydrogenase 1 family member A3)
- ACSL1 (acyl-CoA synthetase long chain family member 1)
- ATP8A1 (ATPase phospholipid transporting 8A1)
- F13A1 (coagulation factor XIII A chain)
